# GSE184902_3_v_0_adiponectin_mouse

Organism: Mus musculus (genes given as human orthologs)
Source: Harmonizome dataset RummaGEO Drug Perturbation Signatures
Set type: drug perturbation
Association: gene-drug perturbation associations by differential expression of gene following drug perturbation
Measurement: gene expression by RNA-seq

bulk rna seq wt rpe p30 retinal pigmented epithelium cells age (days) 30 strain c57bl/6j vs bulk rna seq ko retina p30 age (days) 30 strain c57bl/6j adipor1 / (RummaGEO, )

Increased expression (525):
AAK1, ACOXL, ACSL3, ACVR2A, ACVR2B, ADGRF3, ADGRL2, ADGRV1, AGFG1, AGGF1, AGO3, AGRN, AGTPBP1, AHR, AHRR, AKAP11, AKAP5, ALPK2, AMER2, AMN1, ANKRD12, ANKRD29, ANKRD6, ANTXR2, AP4E1,
APPL1, AQP4, ARFGEF3, ARHGAP21, ARL6, ARMCX1, ASH1L, ASXL3, ATAD2B, ATG16L1, ATL1, ATOSA, ATP2B1, ATP8A1, ATRX, B3GALT1, BAZ2B, BBS12, BCL3, BCLAF1, BDP1, BLTP1, BMPR1B, BPIFB6, BRD8,
BRWD1, BTBD8, BTC, BTRC, BUB1B, C18orf54, C21orf91, C2CD5, CALCA, CAPRIN2, CASP8AP2, CCDC194, CCDC39, CCDC88A, CCNL1, CCNO, CCNT1, CCP110, CD47, CDAN1, CDH2, CDKL5, CEBPD, CENPC, CEP162,
CEP170, CEP290, CEP295, CEP350, CEP44, CEP97, CERKL, CFAP210, CFAP69, CFAP97, CHD9, CHFR, CHL1, CLASP2, CLK1, CLK4, CLRN1, CMTR2, CNOT10, CREB1, CRYM, CSPP1, CSRNP2, CSTF2, CTSS,
CUL3, CYRIB, DCAF17, DCLK1, DDX1, DDX19B, DDX46, DENND4A, DGKD, DHH, DHX33, DHX57, DIMT1, DIO2, DIS3, DMD, DMXL2, DNMT3B, DNTTIP2, DONSON, DOP1A, DUSP11, DZIP3, E2F6, EDN2,
EDRF1, EIF4E3, EML6, EPB41, EPC1, EPHA7, EPM2AIP1, EXOC1, FAM120C, FAM13B, FAM228B, FBXL5, FGF2, FHAD1, FHIP1B, FLRT3, FMN1, FNBP4, FOS, FUBP1, FUT9, FZD3, GADD45B, GADL1, GALNT7,
GAN, GAREM1, GARS1, GCKR, GLS, GNA14, GNL3L, GPAT3, GPATCH11, GPM6B, GPR155, GPRASP1, GPT2, GREB1L, GSAP, GUCY1A1, HDGFL3, HECTD2, HELB, HERC4, HEY2, HIF1A, HINFP, HLTF, HNRNPDL,
HNRNPH1, HOOK1, HOOK3, ICE1, ICE2, IFRD1, IFT80, IFT81, IFT88, IKBIP, IKZF5, IL1RAP, INTS10, INTS13, INTS6L, INTS7, IPO5, IRS1, ITGA4, IVNS1ABP, IWS1, JMJD1C, JMJD4, JRKL, KBTBD8,
KCNG4, KCTD3, KDM3A, KDM7A, KDR, KIF14, KIF15, KIF1B, KIF24, KIF3A, KL, KLHL11, KLHL23, KLHL28, KLHL29, KMT2A, KRIT1, KSR2, KTN1, LANCL2, LCORL, LIN7B, LPCAT2, LRCH2, LRIF1,
LRRC2, LSM14A, LYST, LZTFL1, MALT1, MAP3K1, MAP4K4, MAP9, MAPK8, MARCHF7, MAT2A, MATR3, MBNL1, MDN1, MED14, MED23, MEMO1, MGA, MIER3, MINDY2, MKRN2OS, MLF1, MOB3C, MRPS27, MTF2,
MTHFD2, MTMR6, MYB, MYCBP2, MYSM1, N4BP2, NAA35, NADK2, NAE1, NAP1L1, NAP1L3, NAPG, NBEA, NLRC5, NOP58, NR2C2, NSUN4, NUDT6, NUP155, NUP35, NVL, OGFRL1, OR52W1, OSBPL6, OSGEPL1,
OXR1, PAN3, PARD3, PARP2, PAXBP1, PCDH9, PCDHB14, PCDHB15, PCF11, PCGF6, PDE3B, PDE6C, PDP1, PDS5B, PFKFB3, PGAP1, PGAP3, PHF20L1, PHKA2, PKIA, PLCB4, PLEKHA1, PLOD2, PLXNA2, PMEPA1,
PMS1, PNISR, PNN, PNRC1, POLB, POLR3A, POLR3K, POT1, PPIP5K2, PPP3CA, PRAG1, PREPL, PREX2, PRIM1, PRP4K, PRPF18, PRPF39, PRTG, PTBP2, PTPN2, PTPN20, PTPN4, PWWP2A, PXYLP1, QPCT,
QTRT2, R3HCC1L, RAB3GAP2, RALGAPA1, RALGPS1, RALGPS2, RAPGEF2, RASA2, RASAL2, RASSF4, RB1, RBM17, RBM25, RBM33, RBM41, RBM45, RBM5, RBSN, RECQL, REV3L, RFTN2, RFX2, RICTOR, RIF1, RIOK3,
RLF, RMC1, RNF144B, RNF170, RNF19A, RNF6, RNMT, RNPC3, ROCK2, RPF1, RPGR, RRAGB, RSRC2, RTKN2, RTTN, RUFY2, SACS, SANBR, SBSPON, SCAI, SCN7A, SEC22C, SEMA5A, SENP7, SEPTIN7,
SERAC1, SESTD1, SETD4, SETDB2, SFMBT1, SHOC2, SHPRH, SHROOM2, SIRT1, SKP2, SLC14A1, SLC16A7, SLC1A4, SLC25A37, SLC38A9, SLC39A10, SLC4A10, SLC60A1, SLC6A2, SLF2, SMARCA1, SMC3, SMC5, SMCHD1, SMG1,
SNAPC3, SNRNP48, SNX25, SOCS3, SOCS5, SPAG1, SPAG9, SPRYD7, SPTAN1, SRSF6, STAT3, STRADA, STXBP5, STXBP5L, SUPT20H, SYTL5, TAF1, TAF5, TASOR, TASOR2, TATDN3, TBC1D23, TBCE, TBP, TCAF1,
TCF7L2, TCP11L1, TCTN3, TEAD3, TECRL, TET1, TET2, TEX15, TEX26, TEX9, THG1L, THOC1, THOC2, TIA1, TIAL1, TLCD3A, TMEM26, TMOD2, TMPO, TNFAIP6, TNIP2, TNKS, TNNT1, TNNT2, TNPO1,
TP53INP1, TRA2A, TRAPPC8, TRIM2, TRIM44, TRIML1, TRMT13, TRUB1, TSR1, TTC13, TTC14, TTC39B, TUBGCP4, TUBGCP5, UBA6, UBN2, UBXN7, UFL1, UGGT2, UHRF2, UNC80, USP24, USP37, USP48, USP7,
UTP20, VCPKMT, VEZT, VPS13C, VPS37A, WDFY3, WDHD1, WDR5B, WDR75, WNK3, WSB1, XKR4, XRN1, YTHDC1, YTHDC2, ZBTB37, ZC2HC1A, ZC3H13, ZCCHC7, ZDHHC17, ZEB2, ZFAT, ZFC3H1, ZFR, ZMYM2,
ZMYM6, ZNF169, ZNF174, ZNF221, ZNF236, ZNF280D, ZNF281, ZNF292, ZNF318, ZNF329, ZNF354C, ZNF382, ZNF445, ZNF454, ZNF518B, ZNF521, ZNF606, ZNF641, ZNF644, ZNF654, ZNF711, ZNF770, ZNF800, ZNF879, ZWINT

Decreased expression (1349):
LNX2, TOR1AIP2, KCNQ4, MAGED1, STXBP2, NPR3, COX6B1, GNAO1, TMEM38A, CCDC141, CCND2, RAMP2, RBMS2, SELENOP, CDC34, PLVAP, ADAMTSL4, RBM20, LRMDA, ITPRID2, TGDS, ACOX1, OSMR, JMJD8, PIP5K1B,
RPL7L1, MICALL1, NDUFA1, PLXNB1, CPZ, GOSR2, TMEM205, NDUFS7, AHCYL2, RBMS1, RBM38, C5orf15, GLI2, TSPAN11, SLC25A51, VEPH1, MARVELD1, CTTN, ACKR4, FFAR2, PIM1, PSMD3, TCFL5, AMOTL1, BTD,
FAM234A, CISH, TOR4A, KIAA1191, SLC48A1, PIK3IP1, EXT2, ACVRL1, ENTREP1, MYRIP, MAEL, ITGA7, RHOD, CUX1, SLC16A2, SDHC, PXN, ERGIC3, RGL1, NDRG2, LPIN2, PDLIM2, SOX9, MINDY1, PLEKHA7,
PTGR3, CHP2, SCAMP4, COL8A2, MAEA, RAC1, ZC2HC1C, IFNAR2, OSTM1, MACROD1, TRIM56, BLTP2, STARD8, HPS4, TPRN, SVBP, RAB34, AMOTL2, ENDOU, ZBTB47, PDK2, AFF3, PIP4P2, SUCLG1, CDK2,
TMEM98, SLC6A20, COX8A, HINT2, TYR, CLMN, SYTL2, CREB3L2, FAM81A, PIM3, HYAL2, ARHGEF37, SYDE1, TMBIM6, RPL24, TPST1, PABIR1, TMED1, TRAM2, THEM5, HNF4A, COX4I1, KANK2, HID1, ATP5MJ,
TMEM97, LMX1B, KDELR1, CA14, MOB3B, ATP5PO, SLK, SLC19A2, ISCU, IGSF3, C21orf140, MIF4GD, ADRA2C, MAD2L2, RRH, CHPT1, NHSL3, PC, MT3, COPZ2, FADS1, B4GALT4, UQCRC1, CD81, TUBA1B,
CHI3L1, OTX2, NFE2L1, PITPNC1, TMEM223, SLC25A1, PIP4K2C, RAB27A, TOLLIP, ADRM1, RASSF2, MS4A18, NDUFS5, ACOT11, HDLBP, NHERF2, ITPK1, C1orf56, RTN4RL1, SNX9, THPO, CSTB, PTGES2, GOT2, GPC3,
KCTD2, CAMK1, RAB7A, SOX18, CDV3, CHID1, ALAD, BMP6, MRPS18A, PON3, MAP3K8, WWC1, SPOCK1, NDUFB9, SLC1A1, PDGFC, MATN3, TXNRD3, GLMP, PARM1, MYO1E, PDIA3, MYO18A, NEURL2, UQCRFS1,
CSAD, GAB1, BCKDHA, PTPRJ, MRPS7, GDF11, TNFAIP2, CIB1, IL12B, BAIAP2L2, GLB1L, SGMS1, NR2E1, CRELD1, GNS, TLCD4, MAP6D1, PCCB, RAB21, EIF4G1, MRPS6, RBP1, DOCK5, ADH5, BMP7,
PRSS23, ADIPOR1, UTRN, WDR83OS, MFSD2A, FMO4, NR2F6, PTP4A1, MAP3K5, FAM114A1, LYPLAL1, AURKAIP1, ZNF579, INAFM1, TTC38, NAGLU, RHOQ, CASKIN1, PCYOX1, LRRC58, NOS1, ARSG, CLCN2, ARF3, IGFBP6,
CPED1, GPR4, CTSK, SUSD1, GRAMD4, ARHGEF18, TMEM259, SLC39A13, PIGT, SMPDL3A, CBR1, SLC31A1, THBD, STOX1, TM9SF1, TRIB1, PNPLA7, BCO2, PRKCQ, PLXNB2, HS1BP3, ANKRD40, SLC25A30, ROMO1, ATRAID,
NACC2, ARHGEF5, POLR1A, EDF1, SDC2, UQCC5, NDUFB10, TNFAIP1, ASAH2, EPCIP, RBP4, SLC45A4, ATP6V0E1, SDHB, ETFDH, SLC25A15, NFIB, RUSF1, LRAT, LITAF, POLR2L, RAB20, ZFP36L1, EFHD2, JPH1,
PAFAH2, PLIN3, NDUFA8, MAN2A1, ANKRD44, CCBE1, DHRS7C, ZFYVE21, NDUFB6, CDPF1, IGFBP5, TGFBR3, PRRX1, PLEKHG2, UAP1L1, NDUFB11, SLC12A7, SDC4, TMEM242, RAPSN, SGMS2, ACSF2, MSRB3, GPR146, ABL1,
MPC1, FAAP20, ABCC1, PEBP1, ITGB5, TDRP, TMEM59, PTGFRN, ZNF219, TTLL12, IRAK2, HLCS, TAF10, ITPKB, PPDPF, GNG5, SRC, C1QBP, GRPEL1, SPTBN1, ERMN, EZR, WBP11, SNTA1, DPP4,
PTTG1IP, CD82, BMP2, NPR2, TALDO1, COPS9, TNS3, TNFRSF1A, NINJ1, PTTG1, NPEPL1, B2M, RSPH9, SLC22A17, PTPRF, TMEM164, MFRP, ECI2, SLC35F3, PKDCC, ACADS, PDE5A, ACSS3, SMOX, CAMSAP3,
DKK2, TES, ANKH, POMGNT1, ALX4, CTNNAL1, GRN, TSPAN9, TMEM276, MCEE, SLC2A10, EGLN2, CS, TMEM229B, OAZ1, LZTS2, SWAP70, SLC27A1, TMEM108, CMTM6, LARP1B, APPL2, PTGDS, TMEM268, PCED1B,
NOTCH2, NPLOC4, EFS, OGDH, VAMP5, SLC44A3, ST3GAL6, DLGAP1, EIF4A1, ETFB, CLIC6, CHRD, CLPTM1L, PGGHG, PSKH1, DLK1, MYO1D, JPT1, SELENOW, CLDN10, PSEN2, TUFT1, ADI1, MDK, MGMT,
DCT, LGALS3BP, TIMP3, RGR, BLOC1S1, BASP1, MAML2, CAVIN2, RAB3IL1, MIEF2, CTDSPL, MAOB, TRIM35, GTF2I, ABHD2, MGP, DLG3, TOM1L1, LRP8, FNBP1, HADHA, CTDNEP1, DUSP6, FRAS1, IL11RA,
GM2A, DAAM2, AGPAT2, NDUFS6, CALD1, THNSL2, STAT6, GNPDA1, CYP39A1, SIX5, LASP1, GAB2, AMDHD2, ZYX, GPR108, TYRP1, MIF, ECI1, CTSA, C11orf71, TPRA1, CFLAR, LEPROT, AKT1S1, WIPF3,
SLC16A4, DAD1, CLN5, EIF4EBP2, SEMA4A, L3MBTL3, SLC18A1, TTL, CNDP2, RLBP1, SYTL3, MAP3K21, SURF4, ENPP2, NUCB1, PCDHGC3, ATP5F1B, STMP1, FLOT2, POLR2E, RORC, FAH, ATP5MC3, MANBA, LPP,
THBS4, PRDX1, NHERF1, DMWD, SLTM, LAPTM4A, NFIX, PPP1R16A, SLC9D1, MAP1LC3A, TSPAN31, SQSTM1, ACACB, GGA2, APLP2, MANBAL, TSEN34, ABHD5, COL4A3, PYGM, CSNK1D, ACADL, TRIP10, CLTB, EFCAB14,
ALG14, PDGFA, ACAA2, RHOJ, SMO, NPC2, CYB5R3, ATP6V0A1, YBX1, WIPI1, SORT1, FADS2, ARHGEF12, NNT, FNDC3B, CNN2, PCCA, ATP5F1A, AK3, PLD1, ABHD14B, PARK7, ITGA9, TMEM160, KCTD10,
DEGS1, MYL6, SAT2, IGFBP7, YAP1, ISLR, RHOC, TMEM256, COQ9, TMEM88, SEC14L2, RRAGD, SGK1, ATP5MC1, PARVA, LTBR, GCDH, SGPL1, MTMR10, SPTBN2, SIL1, PLA2G7, UCP2, CYP27A1, EMC8,
TTR, ABCA2, NPR1, CERS2, ST3GAL4, CD151, INPPL1, PHYHD1, TIFA, ASB16, STAT5A, SLC2A1, MAPK1IP1L, SLC6A13, G6PC3, TRIM63, TMEM86A, CDK2AP1, SLC16A9, MCFD2, ANO10, MTAP, HSD3B7, WNK4, LIM2,
FBN1, CPXM2, SLC24A5, STX11, NDUFA3, SMCO4, CACNG1, SERF2, FMO1, PRXL2A, KIAA2012, STIM1, CALCOCO1, SESN3, TSPAN4, ACADVL, AIFM3, MRPS34, NDUFS3, SLC25A13, APOE, PALLD, SLC6A9, TCN2, ETNK2,
PADI2, DOCK1, ACAD10, ACKR3, MMP28, GATA2, FADS3, MAPRE1, FUOM, TMEM175, PTGIS, LRP6, SLC12A4, MROH1, PLA2G12A, ZNF467, SUMF1, SLC38A10, KIF16B, MOGAT1, SCARF1, METRN, MIP, PIGS, NISCH,
AKR1A1, WBP1L, FGF1, SLC35B2, MYO7A, P3H4, BSG, LTBP3, CTDSP2, FIBP, PYGL, MGLL, SORL1, HIGD2A, WTIP, RAB31, SPRY4, LGI1, PBXIP1, MMUT, ACO1, FBXO36, SNN, NFS1, CHCHD2,
SFRP1, FZD4, SUOX, PSMB4, SMIM7, IRAK1, TOR3A, ZNF503, TUBA1C, FUCA2, RNF181, KLHDC8B, RIGI, SWI5, LOXL4, CYSTM1, GLRX5, GAA, CSPG4, MBD3, FBXO10, CRYGN, FMNL2, FZD7, PITPNA,
ARHGDIA, OLFML1, RAB36, PCSK5, ZBED3, KIAA1217, CDH3, CTSD, SDCBP, SLC39A7, SLC30A5, BST2, CYTH3, UBE2R2, AMFR, NFATC1, BTBD10, ATP5F1D, S100A1, AK2, SLC5A5, APP, AGBL2, MAN2B1, EPHX1,
SGSH, NRP2, COL9A3, LAMP1, SPATA13, SPON1, TMEM147, CLYBL, GANAB, PER2, NEDD9, MOV10, SMOC1, PRDM16, DHRS3, GPC1, PHLDB2, PTGES, PLBD2, CHD3, CCDC102A, SOX10, GCLM, ALDH7A1, TIMP2,
VIT, POLE4, PSMA1, TOMM7, GALNT10, KLHDC7A, ID1, SORD, LHX2, LAMTOR1, PTPN6, CD63, MRPS23, IFI27L2, GIP, MDFIC, CPA2, TEX2, CSF1R, ORAI3, PLCG1, WLS, VGLL2, TPCN1, EPAS1,
SUGCT, DAB2IP, SCPEP1, PEDS1, RILPL2, PCOLCE, ATOX1, TMED10, SLC45A2, RPS15, GSX2, SNTB1, TSPAN14, BCAR1, FTH1, LSR, CCDC125, RGL2, MITF, TACR1, DPM3, CTSZ, IGF2, BDH2, TM9SF2,
SLCO1C1, STON1, PPP1R37, ACAT1, NT5DC2, DHRS11, PACSIN3, RAPGEF4, ATP6V0B, KCNJ13, RHOBTB2, CPT2, ACAD8, ITGB3, CRIM1, TNFRSF10B, GTF2E1, CALM3, POLR2M, SERHL2, TMEM51, BCAR3, NDUFA13, CRTAP, MTUS1,
RAB37, PLCE1, NAGA, ARSK, PLTP, NAA80, IMPA2, MVB12B, IDE, ERF, MDH2, LRATD2, LMOD1, PLD5, GSTK1, TSPO, UQCRQ, CLPTM1, SOAT1, ZRSR2, BOD1, OCIAD2, VGLL4, FERMT2, MSMO1,
RRBP1, LUZP1, FURIN, GALNT2, WDR86, EMC10, CTDSP1, LMAN2, TPST2, SLC4A5, MMP11, CDR2L, RTL3, CTSC, DNAJC16, MPZL1, AKT2, NDUFB7, TRH, TENT5C, IL17RE, STT3B, SMIM1, ITPR1, TEX264,
DMPK, FECH, GYS1, SPTLC2, MEAK7, MCRIP1, GGT1, DNASE2, ACTN3, AGTRAP, MRAS, RAPGEF3, HSD17B11, TENM4, LIPA, NQO1, PLIN2, SNX33, BACE2, NEK6, ACY3, TLE5, IGF2BP1, TRAPPC3, IQSEC1,
UBE2Z, FBLN5, MME, SDHD, RBM47, ARF4, SLC36A2, CCNJL, SCARB1, GALM, NSMCE1, SOD1, PIK3CB, ZNF691, LAMC1, IRS2, SYNGR2, PIGZ, LHFPL2, NUDT7, TPP1, METTL26, PMM1, SLC25A4, PRR5L,
ADIPOR2, ST6GALNAC2, BANF1, OAT, VEGFB, EFEMP2, CA12, TXNRD1, RDH10, SIPA1L3, H1-2, VAT1L, TRPV4, LBH, MIMS2, SRPRA, FBXO44, ST6GAL1, SLC38A12, RTKN, CSPG5, PPP1R3B, SH3PXD2B, NOG, SH3BGR,
MYRF, YIF1A, SLC25A11, HSDL2, SUCLG2, CASP8, FEZ2, PMP22, RPS27A, DBI, RFLNB, GNA12, LARP1, PRICKLE3, CNN3, NUDT3, SLC25A10, TNFRSF19, GPRC5B, FKBP4, LEMD2, PXMP2, SERP1, ZNF865, SPRY2,
FCGRT, HPSE, UBE2M, HOMER3, TRABD2B, MAPK6, SPIRE2, CNTNAP4, FGFR2, NDE1, SPHK2, PTBP1, LDHB, SCGB3A2, RSU1, COX6A1, GGA1, PEPD, ATP6V0C, RAI14, OAF, GJA1, ST13, SERPINH1, ELOVL1,
EVC2, LRP3, EHD1, C11orf52, KRT18, NFIC, CTSB, LOXL1, SLC7A10, KANK1, GATD3, ORMDL3, HTR3A, PPP1R15A, ATF5, LAMP2, GABARAP, PCYT2, ID2, ARL2, MGAT1, RABAC1, MXD4, ECH1, TGFBR2,
ANXA7, COX7B, LRP1, NADK, DBNDD2, LALBA, SARDH, PEBP4, RELA, JCAD, PIGQ, MERTK, TTC7A, AK5, PDLIM5, GPR137, PNPLA2, KRT8, GPR68, CCDC33, FOLR1, NXN, CSRP1, NTRK2, PRR13,
AAMDC, LRP5, PALM2AKAP2, NOTCH4, RHBDD1, RCC2, DECR1, PARD3B, TSPAN10, MFAP3L, ATP6V1G1, CD99L2, STRA6, HSF4, ANKFN1, RELL1, AIFM1, SYNPO, PSAP, FKBP9, PON2, HFE, SYT17, PDGFRB, BGN,
SMAD6, EDN3, APH1A, CTNNA1, MPST, UQCRH, APOD, SLC41A2, DNAJC3, TBC1D2, ATP5MF, PPP5C, VASN, SMARCA4, MANSC1, MOCOS, CUL7, GPNMB, EPHB4, RPN1, TSPAN18, NENF, EIF4G3, TRIP6, SMPD1,
ABCA1, FZD6, NYNRIN, LRP2, GPR143, POLDIP2, SLC16A1, PIEZO1, BHLHE40, RNPEPL1, CLCN7, COX6B2, C5orf52, TOM1, FAM107A, SH3D19, CAPN6, BRI3, ATP1B1, GPR19, ATP6V1E1, FLVCR2, SLC19A1, NAA60, FTL,
TGFA, SBK2, TBC1D1, ATP1A1, PHGDH, YIPF3, VEGFA, LIMD1, ABCC4, CTSL, GNAS, ECHDC2, TTC12, PFDN5, NDUFA7, GSTT1, MPV17L2, CIDEB, TLN1, CYC1, GPAM, UNC119B, NRBP2, PPFIBP2, OAZ2,
SLC13A3, B3GLCT, PANK1, THBS1, FGFRL1, ZFAND3, SCAP, MTCH1, GGACT, GMPR, ME1, CDC14A, LIMS2, IGFBP4, SIRT2, ITGA3, ARHGEF40, TMEM9, SPG21, SNRPB, SERPINE2, TSHR, AASS, EVA1A, ECHS1,
PGF, FGFR1, BCL2, WDR72, SLC4A2, WDR91, RAB5C, MAGT1, SEMA3B, MTNR1B, MAN2B2, C19orf25, ADHFE1, OSGIN1, PRODH, UBE2L3, IGF2R, MTARC2, PGPEP1, MROH7, PMEL, SCP2, PEX6, SMPD2, ATP6V1E2,
TEAD1, NTN4, DDT, HYAL1, MGST1, IGFBP3, IRF2BP2, PALMD, IQGAP2, TFDP2, METTL9, GLB1, CGN, SNX17, SLC39A14, OS9, SQOR, SLC25A20, FAM13A, INPP5K, DUSP18, MR1, COBLL1, FAM107B, ITPRIPL2,
ARFGEF2, SCUBE3, UQCR11, HMGCS2, PTPN14, CCND3, WSB2, NID2, HADH, CIPC, SFT2D2, SMIM14, SORBS3, HEPH, B4GALT1, HEXA, PTPN23, CHCHD10, RENBP, DAG1, ATP5ME, RASGRP3, LPAR1, NDUFA11, NIPSNAP2,
WFIKKN2, ADORA2B, C6orf89, CLU, FLNA, MICAL1, PTPRM, SERPINC1, LRRC52, ACSL6, SLC22A8, PXMP4, CHMP4B, RILPL1, MAPKAPK2, ADGRE5, GIMAP4, ARL6IP1, FAM117A, B3GNT2, MRPS21, PCBP1, TRIM8, ALDH4A1, ELOVL5,
SLC16A8, STIM2, TMC6, SLC25A39, COL18A1, BPHL, TTC23, MTHFR, CYB5A, PTPN9, SULF1, TP53BP2, DUSP4, GINM1, SGSM2, LAMB1, DYNLL2, SNCAIP, IDUA, COXFA4, SLC3A2, CD164, NEURL1, CDK4, ATP6AP1,
SLC20A2, GPX4, COX7A1, PDPN, COA3, TRAPPC6A, CPQ, LRP10, ACO2, GLDC, RNF19B, PTPN13, RNASET2, COL4A4, BMP4, TMCO4, EEIG1, CCND1, ALDH9A1, FREM1, RAB11FIP1, TMEM72, H1-0, TMEM64, SEMA3C,
ABCD3, SCARA5, C12orf57, RETSAT, TEF, KIF1C, ALDH2, ACTA2, FRRS1, ILDR2, GPX1, CLDN1, FRMPD4, MEGF8, SDF4, ATP5PD, UROD, TMED4, ANO6, NDUFA2, MYH7B, RFK, ISCA1, ATP2B2

Study: GSE184902
Link: https://rummageo.com/term-search?q=GSE184902
